Adenine_NCI-H1573
Homo sapiens, Harmonizome dataset Tahoe Therapeutics Tahoe 100M Perturbation Atlas

Adenine perturbation in NCI-H1573 cell line (Tahoe Therapeutics)

Set type: drug perturbation
Association: gene-drug perturbation associations by differential expression of gene following drug perturbation
Measurement: gene expression by RNA-seq

Increased expression (100):
EGFR, GRAMD1B, FTH1, CEMIP, MCL1, THSD4, INTS6, SLTM, SHANK2, SEMA3C, PM20D1, PITPNC1, DOCK5, GPRC5A, BCAR3, ELL2, SAMD4A, PLEC, ITGB1, P4HB, PDE4D, GAPDH, ARIH1, EPAS1, LAMA4,
CES1, GRB10, POTEF, FAM13A, ATP2B1, NPAS2, MACF1, MYH9, KCNMA1, TRAPPC9, ERRFI1, MSN, ATP11A, PHLDA1, NTSR1, RBPJ, HOMER1, SMAD3, HIVEP2, TSC22D2, NEDD4L, PDLIM5, NR4A1, BMP6, SIK3,
SCEL, SPAG9, FHIP1A, SHB, KMT2E, PDE8A, SLC38A2, SLC2A1, ANKRD37, HELZ, PABPC1, RNF145, APLP2, NFKB2, VEGFC, SPTBN1, LRP12, ATP1A4, MAP7, GSK3B, SIPA1L1, PTPRJ, FNDC3B, WDR1, CTBP2,
RNF213, NHS, CMIP, TNFAIP8, DYNC1H1, HDAC4, CSNK1E, MYO1E, HILPDA, EEF2, ANXA1, CRIM1, AGO2, SMOC1, CD163L1, BRD2, TEAD1, PYGL, NABP1, TANC2, SMYD3, WASF2, AKAP13, NPTN, ACTN1

Decreased expression (100):
- TXNRD1 (thioredoxin reductase 1)
- ERO1A (endoplasmic reticulum oxidoreductase 1 alpha)
- TMSB10 (thymosin beta 10)
- TPT1 (tumor protein, translationally-controlled 1)
- CEACAM6 (CEA cell adhesion molecule 6)
- SLC38A1 (solute carrier family 38 member 1)
- STAT1 (signal transducer and activator of transcription 1)
- ANKRD12 (ankyrin repeat domain 12)
- ASPH (aspartate beta-hydroxylase)
- PTGS2 (prostaglandin-endoperoxide synthase 2)
- MT2A (metallothionein 2A)
- LRP1B (LDL receptor related protein 1B)
- CEACAM5 (CEA cell adhesion molecule 5)
- ZMYND8 (zinc finger MYND-type containing 8)
- CXCL8 (C-X-C motif chemokine ligand 8)
- RPS3 (ribosomal protein S3)
- AKR1C1 (aldo-keto reductase family 1 member C1)
- LAMC2 (laminin subunit gamma 2)
- MYL12A (myosin light chain 12A)
- PRRC2C (proline rich coiled-coil 2C)
- IFI6 (interferon alpha inducible protein 6)
- CAV1 (caveolin 1)
- RPL34 (ribosomal protein L34)
- S100A10 (S100 calcium binding protein A10)
- LANCL2 (LanC like glutathione S-transferase 2)
- CST3 (cystatin C)
- PATJ (PATJ crumbs cell polarity complex component)
- HLA-B (major histocompatibility complex, class I, B)
- SCD (stearoyl-CoA desaturase)
- YWHAZ (tyrosine 3-monooxygenase/tryptophan 5-monooxygenase activation protein zeta)
- RPL35A (ribosomal protein L35a)
- ANKHD1 (ankyrin repeat and KH domain containing 1)
- RPL37A (ribosomal protein L37a)
- CYP24A1 (cytochrome P450 family 24 subfamily A member 1)
- RPS24 (ribosomal protein S24)
- RPS6 (ribosomal protein S6)
- ATP1B1 (ATPase Na+/K+ transporting subunit beta 1)
- BIRC6 (baculoviral IAP repeat containing 6)
- PPFIA1 (PPFI scaffold protein A1)
- HSPA5 (heat shock protein family A (Hsp70) member 5)
- BZW1 (basic leucine zipper and W2 domains 1)
- SLC7A11 (solute carrier family 7 member 11)
- EIF1 (eukaryotic translation initiation factor 1)
- USP34 (ubiquitin specific peptidase 34)
- CCND1 (cyclin D1)
- MKI67 (marker of proliferation Ki-67)
- RBM39 (RNA binding motif protein 39)
- PARP14 (poly(ADP-ribose) polymerase family member 14)
- RAB1A (RAB1A, member RAS oncogene family)
- TRIM56 (tripartite motif containing 56)
- ARHGAP5 (Rho GTPase activating protein 5)
- RPS25 (ribosomal protein S25)
- NIPBL (NIPBL cohesin loading factor)
- S100A11 (S100 calcium binding protein A11)
- RAB27B (RAB27B, member RAS oncogene family)
- GCLC (glutamate-cysteine ligase catalytic subunit)
- YWHAB (tyrosine 3-monooxygenase/tryptophan 5-monooxygenase activation protein beta)
- KDM3A (lysine demethylase 3A)
- SPTSSA (serine palmitoyltransferase small subunit A)
- RPS27A (ribosomal protein S27a)
- RPL11 (ribosomal protein L11)
- HSP90B1 (heat shock protein 90 beta family member 1)
- HM13 (histocompatibility minor 13)
- BLZF1 (basic leucine zipper nuclear factor 1)
- RSL1D1 (ribosomal L1 domain containing 1)
- GNAS (GNAS complex locus)
- COXFA4L3 (cytochrome c oxidase associated subunit FA4L3)
- PGK1 (phosphoglycerate kinase 1)
- ASH1L (ASH1 like histone lysine methyltransferase)
- RPS2 (ribosomal protein S2)
- ACBD3 (acyl-CoA binding domain containing 3)
- ARPC2 (actin related protein 2/3 complex subunit 2)
- GCLM (glutamate-cysteine ligase modifier subunit)
- TMTC2 (transmembrane O-mannosyltransferase targeting cadherins 2)
- GOLGA4 (golgin A4)
- KRT7 (keratin 7)
- GPAT3 (glycerol-3-phosphate acyltransferase 3)
- ACSL3 (acyl-CoA synthetase long chain family member 3)
- ZBTB20 (zinc finger and BTB domain containing 20)
- TAS2R14 (taste 2 receptor member 14)
- S100A9 (S100 calcium binding protein A9)
- ARHGAP32 (Rho GTPase activating protein 32)
- LRRFIP1 (LRR binding FLII interacting protein 1)
- GOLGB1 (golgin B1)
- RPS8 (ribosomal protein S8)
- RPL31 (ribosomal protein L31)
- RPL26 (ribosomal protein L26)
- WSB1 (WD repeat and SOCS box containing 1)
- ARFGEF2 (ARF guanine nucleotide exchange factor 2)
- RPL12 (ribosomal protein L12)
- ANKRD10 (ankyrin repeat domain 10)
- ACTR2 (actin related protein 2)
- RPL9 (ribosomal protein L9)
- ADGRF1 (adhesion G protein-coupled receptor F1)
- KPNB1 (karyopherin subunit beta 1)
- ALCAM (activated leukocyte cell adhesion molecule)
- GULP1 (GULP PTB domain containing engulfment adaptor 1)
- TNPO1 (transportin 1)
- RABGEF1 (RAB guanine nucleotide exchange factor 1)
- EIF2AK2 (eukaryotic translation initiation factor 2 alpha kinase 2)
